Organism: Homo sapiens
Source: Enrichr library HDSigDB Human 2021
Set type: gene signatures collected for Huntington's disease research
Resource: https://www.hdinhd.org/

Genes (595):
LDHA, NNAT, RPN2, PAQR9, CCL27, DIAPH2, FKRP, UQCRQ, PRAG1, NDUFB2, UTP25, RPL28, EPAS1, PCDHB11, ATIC, RHAG, GMCL1, SAMHD1, TECR, ZC3H13, USP47, RELL1, POFUT2, TPT1P8, PQBP1,
B3GALT6, CELSR3, PLPP6, RTL8C, PTDSS2, TMEM50B, FARSB, SKP1, ZNF91, TBC1D9B, RTL8A, RPS9, MARCHF4, FOXP1, BMP7, LRRK2, LYPD1, DISC1, RAD52, CCDC106, RC3H2, TTPA, CYB5R1, VCP, AKAP5,
GPR150, ZNF777, NDUFS7, NEFH, CKMT1B, HSD11B1, TRMT9B, CCSER1, ZNF493, ZNF732, GMCL2, WNK1, DPP8, SNN, HM13, H2AC18, AFDN, DNAJC9, PPP1CA, WASF3, COX7A2P2, TET1, H3-3A, SPIC, HSP90AB3P,
VDR, TTLL7, NTN5, TCEAL3, TMCO1, PHGDH, ILK, EID2, ZNF880, SLC2A4, DPP9, ST18, POLR1G, HSD17B10, GPR37L1, RAB3C, SMIM19, SACM1L, RTL8B, IPCEF1, OAZ2, TCP1, KIF21B, NDRG3, TSGA10,
TNK2, TNIK, PKP4, GOLGB1, SYNJ1, IDUA, S100A10, RBBP7, LRTM2, IGSF3, CCDC60, SIRT2, PCNP, SLC25A27, MATN2, LST1, NOL7, LUC7L2, EIF2S3, INSL3, EIF3K, RAB10, NEMF, FAM78B, GSS,
YWHAH, AKT3, ARMCX2, AKT2, SLC35C1, KRCC1, PEX12, ADGRB2, PGAP2, ALCAM, AIG1, RPL11, DERPC, PTGS1, CCDC74B, PRPF19, ZC3H14, YTHDC1, MRPL48, MAPK4, NAA38, ATP5ME, ARID4B, NRP1, ETFB,
ZEB1, FARSA, EVC2, CEBPD, LSM12, BOD1L1, SULF1, DGKB, GABARAP, PALD1, DGKZ, DMRTC1B, COX7A1, PLCXD2, RPL35A, ERBIN, HMGCS2, SLC38A12, RTF1, VAPB, DBNL, RORB, PLEKHA4, SCAF4, POR,
CHD7, ATP8A2, CBR1, PRKCQ, KLHL22, PLEKHG1, PTPRK, TRAIP, CLIP1, SH3GL2, PARVA, METRN, ELAVL3, CIT, ZNF595, INPP5F, HSPA1B, RAB18, PCDHB12, SYNDIG1, AHCYL1, SGTB, DPYSL4, DQX1, IPMK,
ZNF99, TSHZ1, AJAP1, PRKAR1B, CDH11, DUT, BOLA2, TRIM9, SLC35E1, CHTF8, SLC24A4, STK16, IMMP2L, ARL13B, EXOC3, GOT2, RNASE1, ERICH3, BIN1, DNAJC1, SPIRE1, NIPAL2, UBASH3B, CHD6, TMEM161A,
WNT10A, GOLGA4, IRAK1, ORAI3, GUSB, TMEM219, TMBIM1, NAA15, CORO1A, IL11RA, GATAD2B, DPM2, SSTR3, SLC60A1, ACOT7, ANAPC1, TCEAL5, SYT11, PAMR1, CALB2, VGF, GPD2, MAP4, FKBP2, FOXN3,
TPT1, COL5A1, LGALS8, SCCPDH, NTN3, ZNF716, ACSL6, PLOD1, SYNJ2BP, SHISA9, NUDT16, TIMM8B, NPM3, VAT1, FUZ, ZCCHC17, SLC2A14, NAT8B, SLC12A9, ALOX12B, PDE10A, MRPL54, ALG3, ZNF490, CCDC137,
ERGIC3, STAT1, FBXO36, HMGB1, FAM199X, MICU1, SAMD14, PGRMC2, CEP350, CD59, OXR1, DBI, NUDT3, PVALB, DNPEP, ENO2, H3-5, RALYL, ZNF107, NFIC, MLLT6, TUBGCP4, PARVB, GLRX, PCSK6,
RGS8, MPPED1, VPS35, SNRK, SLC48A1, SWI5, BAZ1B, ZNF718, SASH1, NOL9, PDRG1, IFI27L2, HDHD3, FAM32A, SSC5D, SORL1, ZC3H7B, RABL6, PHLDA3, EML5, SLC25A3, LFNG, KANK1, NCKIPSD, GOLGA2,
LSM11, EIF3CL, CORO2A, GRIPAP1, ACE, ZNF600, DYNLL1, PMS2, ANAPC11, ZNF117, NDUFA3, SLC25A39, PACSIN2, RBPJ, S100A4, AGL, ANKS1A, COPA, PPDPF, IFI27, C1QB, GPR161, TMEM175, COX7A2, VWA5B1,
GNL1, OCIAD1, BTBD8, CRTAC1, KLF3, EGFLAM, CSMD2, CBX6, CRY2, HSP90AB1, RMND1, ZNF354C, SPRED2, FCN2, CCNDBP1, DKK3, SLC2A3, PDCD4, ANAPC16, PHYHIPL, ZNF708, BOLA2B, FBRS, TRIB1, LORICRIN,
PCDHGB4, NME1, ZBTB20, MINAR2, SLTM, GPRC5B, ZNF90, MFGE8, H2AC19, NMT1, PSME2, RPUSD1, MGRN1, SLC35A2, ACTR3, DGCR6L, RNF13, PRRT2, AHSA1, ZNRF2, RND2, ZMYM1, XKR8, PDGFA, PSAT1,
ZNF728, B4GALT4, PFDN4, C2, ATP5IF1, ANAPC13, EIF1, HIGD2B, TALDO1, TENM1, GRM4, SMARCA5, RBM28, INKA2, MRPL52, DPP6, BICDL1, RNPC3, TOP1, ZNF704, CISD1, ARHGAP23, ZNF726, TNKS2, PHF14,
FGF13, CYTH2, MAP1A, TOMM40, BCAN, ATP7A, CCDC127, SLCO1C1, ISCA1, KRI1, IST1, USP11, CENPX, ANKRD6, ANP32B, YOD1, EPHB1, AP1S2, ZNF208, DUSP6, FEM1C, DNAAF1, LRIF1, HSD3B2, EIF3C,
CRIP2, SUSD2, NBDY, KIAA0753, EXOC6B, MAPK8, MORN2, MPRIP, WDFY1, ZNF670, MLXIPL, DMRTC1, PLA2G4E, HSD3B1, ASPNAT, CRYBG2, VPS72, FNDC5, SLC25A12, XBP1, CNTN2, SPI1, METTL23, AUH, MAT2A,
PLVAP, ARSG, ANKRD11, RPS13, SCD, ATP5MJ, ZNF729, CCDC92, COG4, IFI27L1, IGSF6, DOC2GP, L1CAM, COASY, BPTF, SPEG, ASRGL1, MRPL37, DGCR6, COL11A1, PCMTD1, FAAP20, MMP17, ENPP4, PIAS4,
PACSIN3, PCDH8, HSPD1, CNST, FBXO2, PCDHA11, DGKD, SLC4A2, EPN2, CACNA1B, ARPC1B, ARL5A, SHARPIN, MYLK, ROCK1, HAUS2, LRRC27, KIF21A, ETNPPL, DHDH, SATB2, KDM4B, MBOAT7, EIF3A, BTG2,
COMMD4, CTR9, ARHGAP15, FCN1, PIGB, SNX12, PPP2R2A, CYRIB, SENP6, AKAP9, METTL16, PLXDC2, ARID4A, NAT8, FLAD1, IRF2BPL, ACSBG1, ABCA2, RCC2, CNN3, FOS, HAUS1, MYPOP, RPAP3, CKMT1A,
TXNDC9, PDXK, KRT12, ZDHHC9, CD151, URM1, TTYH3, LONP1, HMGN1, CRNKL1, IL6ST, CCDC28B, KCNAB2, SEPTIN11, HSPA1A, FLOT1, NEK7, ITPR2, TOB2, USP8, SCRN1, DYNC2I1, RNF7, DENR, CREB3L2,
RALGDS, CCDC74A, TAFA2, AP2M1, PIP5K1C, DUSP11, ZNF7, SMYD3, ZNF483, SMPDL3B, EIF2S3B, RHNO1, TYW5, HIGD2A, SEPTIN6, EIF5B, CEP95, ASIC1, NPY, DNM1L

Gene list: Expression In Frontal Lobe Of Mbnl KO Myotonic Dystrophy Mice GSE68890
Study: GSE68890
